Organism: Homo sapiens
Source: Enrichr library HDSigDB Human 2021
Set type: gene signatures collected for Huntington's disease research
Resource: https://www.hdinhd.org/

Genes (533):
ABCA5, ABHD4, ACTA2, ADARB2, ADM, AEBP2, AHSA1, AK1, AKAP12, AKR1C1, AKR1C2, AKR1C3, AKR1C4, ALDH2, ALDH6A1, ALKBH5, ANAPC11, ANAPC16, ANGPTL4, ANKRD49, ANXA5, APLNR, APOD, APOL1, APOL2,
APOLD1, AQP1, ARFIP2, ARHGEF10, ARHGEF3, ARID5B, ARRDC3, ASCL1, ATF4, ATP1B3, ATP6V0E1, AXL, B2M, BAALC, BAG3, BAIAP2, BCAR3, BCL6, BGN, BIN1, BNIP3, BOK, BRI3, BST2, BTG1,
C1QA, C1QB, C1QC, C3, C4A, C4B, C4B_2, CA2, CABP1, CALCOCO2, CAMK2N1, CAVIN1, CBLB, CBR1, CCDC117, CCL2, CCND3, CCT3, CCT6A, CCT8, CD14, CD164, CD44, CD59, CD74,
CD9, CDK2AP2, CDKN1A, CDKN1C, CDKN2C, CEBPB, CEBPD, CENPC, CFL2, CGGBP1, CHGA, CHI3L1, CHORDC1, CHST15, CKS2, CLDN11, CLDN5, CLIC4, CLU, CNP, CNTNAP3, CNTNAP3B, CNTNAP3C, COLGALT1, COMMD2,
COMT, COPS9, COX14, COX17, CPE, CRIPT, CRYAB, CSRP1, CYB5R3, CYSTM1, CYTH3, DANCR, DDIT4, DHRS3, DLL1, DNAJA1, DNAJB1, DNAJB4, DTX3, DUSP1, DYM, DYNLL1, EDIL3, EEF1A1, EEF1A1P5,
EEF1A2, EGLN3, EIF1, EIF2S3, EIF2S3B, EIF4EBP2, EIF5, EMP2, ENAH, ENHO, ENPP4, EPHX1, ERBIN, ERMN, ETNK1, EVI2A, FAM107A, FAM107B, FAM171B, FAM89B, FBXO2, FDX1, FKBP5, FLCN, FLRT2,
FNIP1, FNIP2, FOSL2, FOXN2, FOXP1, FRY, FTL, G0S2, GABRB2, GADD45A, GADD45B, GADD45G, GAN, GFAP, GFOD1, GJB6, GLIS3, GMPR, GOLGA3, GPM6B, GPR22, GPX1, GRAMD1C, GRIN1, GSTP1,
GTF3C6, HAMP, HEBP2, HECA, HERPUD1, HES6, HILPDA, HIVEP3, HLA-DRA, HLA-DRB1, HLA-DRB3, HLA-DRB4, HLA-DRB5, HMBOX1, HMGN5, HNRNPH1, HP1BP3, HPCAL1, HS3ST3B1, HSF1, HSP90AA1, HSP90AA4P, HSP90AB1, HSP90AB3P, HSPA1A,
HSPA1B, HSPA2, HSPA8, HSPB1, HSPB8, HSPD1, HSPE1, HSPH1, ID3, IFITM2, IFITM3, IFNGR1, IFRD1, IGF1R, IGFBP5, IGFBP7, IL17RB, INTS6, INVS, IRF2BPL, IRF7, IRS2, ITGA10, ITGB4, ITGB8,
JADE2, JAM2, JMJD6, JOSD2, JTB, KANSL1, KCNE4, KCNJ2, KCNJ6, KCNQ1OT1, KDM3A, KEAP1, KHDRBS3, KLF15, KLF3, KLF6, KLF9, KMT2E, KNOP1, KRT10, KSR2, KTN1, LAPTM5, LARP7, LEPROTL1,
LHPP, LMAN2L, LRMDA, LRRC37A, LRRC37A2, LRRC37A3, LRRC37B, LSM10, LSM14A, MAF, MAF1, MAFG, MAG, MALAT1, MANF, MAP1LC3B, MAP1LC3B2, MAP7, MARCKSL1, MBNL1, MBNL2, MBP, MCF2L, MCRIP2, MED13L,
MEG3, MGP, MID1IP1, MIEN1, MKNK2, MLLT3, MOB2, MOB3B, MOBP, MPST, MRAS, MRPL51, MRPS6, MT1X, MT2A, MT3, MTUS1, MYBPC1, MYL9, N4BP2L2, NAA15, NDRG1, NDUFB8, NEAT1, NFE2L2,
NFKBIA, NFKBIZ, NFYB, NINJ1, NIPAL3, NMT1, NOA1, NOG, NQO1, NSD3, NUDCD2, NUDT16L1, NUPR1, NWD1, OGT, OTOS, OTUD7B, P2RX7, P4HA1, P4HA2, PABPC1, PABPC3, PAFAH1B2, PAIP1, PAIP2B,
PAPOLA, PARP9, PCDHGA10, PCMTD1, PCMTD2, PDCD4, PDGFA, PDK1, PDK4, PDLIM2, PDPK1, PDPK2P, PHF10, PHGDH, PHLDA3, PIP4K2A, PLEKHB1, PLEKHF1, PLIN2, PLLP, PLOD2, PLP1, PMPCB, PNPT1, PNRC1,
PNRC2, PPM1K, PPP1R14A, PPP1R15A, PPP1R1B, PRCP, PRELID3B, PRKX, PRKY, PTGES3, PTMA, PTMS, PTP4A2, PTPRK, PWWP2A, QDPR, RAB10, RAB30, RAB4A, RAD23B, RAMP1, RAPGEF5, RASD1, RB1, RBBP5,
RBM19, RC3H1, RDH14, RGCC, RHOB, RHOBTB3, RHOG, RHOT1, RIDA, RIMS3, RIN2, RMND5A, RNASE1, RNASET2, RNF130, RNF19A, RNF217, ROM1, RPL18, RPL18A, RPL36, RPL6, RPLP0, RPLP0P6, RPLP1,
RPS15, RPS16, RPS19, RPS19BP1, RPS2, RPS27L, RPS28, RPS3, RPS5, RSBN1L, S100A11, S100A6, SAMHD1, SAR1A, SDHAF2, SELENOM, SELENOW, SERF2, SERINC5, SERP1, SERPINB9, SERPINH1, SFT2D2, SGK1, SH3BGRL3,
SIRAL2, SKIL, SLC14A1, SLC25A37, SLC25A39, SLC2A1, SLC38A2, SLC39A11, SLC44A1, SLC44A3, SLC5A3, SLC7A2, SLCO2B1, SLCO3A1, SMAD6, SMTN, SNHG7, SNX3, SNX9, SOCS3, SORT1, SOX2-OT, SOX4, SPAG1, SPARC,
SPP1, SPTSSA, SQSTM1, SRCIN1, SRGAP2, SRGN, SRP14, SRP9, SRSF3, SRSF7, SSB, SSR1, ST13, ST13P4, ST13P5, STARD3, STIP1, STMP1, SUGT1, SUPT20H, SYNPO2, SYTL4, TAF3, TBL1XR1, TCAP,
TCEAL9, TCP1, TESPA1, TGM2, THUMPD3-AS1, TIAL1, TIAM1, TKT, TMBIM6, TMEM176A, TMEM176B, TMEM59, TNFRSF12A, TNFRSF1A, TOB1, TOX4, TPD52L1, TPI1, TPM2, TPT1, TPT1P8, TRIR, TSC22D1, TSC22D3, TSPAN31,
TSPO, TSR3, TTLL7, TXNIP, TYROBP, UBA1, UBA6, UBC, UBE4A, UGCG, UQCR11, USF2, VEGFA, VIM, VKORC1, VMP1, VSIG4, VSIR, WDR45, YBX3, YPEL3, YPEL5, ZBTB16, ZBTB20, ZBTB38,
ZFP36, ZFR, ZFX, ZIC4, ZNF281, ZNF511, ZNF516, ZNF770

Gene list: Genes Up-Regulated In Human HD Astrocytes Vs Control Astrocytes PMID32070434
Study: PMID:32070434
